Organism: Homo sapiens
Source: CM4AI KOLF21J CRISPRi Gene Perturbation Atlas, Harmonizome

Up-regulated genes (202):
ABCA6, ADGRD1, ALG10B, AMIGO3, ANKRD40CL, APOH, APOL1, APOL3, ARPC1B, ASB11, ASCC2, ATOH1, B4GALNT1, BEND2, BICC1, BMP5, BOD1L2, C1orf146, C1QTNF8, C2orf78, CALCRL, CALHM5, CCDC154, CCDC197, CCL5,
CCM2, CFAP299, CFAP97D1, CHRNB3, CIMIP6, CLEC12A, CLRN2, CLTA, COX7B2, CPA2, CPA3, CPLX4, CRYL1, CSNK2A2IP, CTLA4, CYP2E1, CYP3A43, CYP4A22, CYP4F12, DCT, DDI2, DEFB107B, DESI1, DKK1, DNAI7,
DRC5, DUOX2, EED, EIF4E1B, EPPIN, ERICH3, ERVW-1, ETFRF1, FABP12, FABP2, FAM110B, FAM43B, FMO3, FOXD1, FOXD4L6, FUT3, FXYD2, GALNT15, GAREM2, GARIN1A, GATA1, GJB3, GJC2, GOLGA6L4, GPX5,
H6PD, HBA2, HESX1, HGS, HHIPL2, HOXC13, IER5L, IL10RA, IL12B, IL19, IL1RAPL2, INHBB, IRAG2, KCNA1, KCND1, KLF17, KLK12, LATS1, LDLRAD1, LIX1, LOC122526780, LRRC3C, LRRC46, LTK, MAEL,
MAN2A1, MCL1, MKNK2, MLN, MME, MMP10, MORN5, MPP1, MPP4, MS4A4A, MSANTD1, MSLN, MUC19, NAT16, NHLRC4, NOTCH2NLB, NOTUM, NPAS4, NR5A1, NTRK2, NXPH4, OAS2, OPN4, OR10A3, OR14A16,
OR2AT4, OSTN, OTC, PAK5, PAX2, PCARE, PHLPP2, POF1B, PPP1R27, PRELP, PROKR2, PSCA, PTP4A1, PTPRC, PVRIG, RAPH1, RASGRF1, RERG, RRAD, RTL9, RXFP2, SAG, SAMD5, SCML4, SCN2B,
SCNN1B, SEC14L3, SELENOM, SERINC4, SH2D1A, SLC22A10, SLC22A7, SLC26A9, SLC2A3, SLC38A8, SLFN12, SORBS2, SOX11, SPDYE11, SPDYE12, SPDYE9, SRGN, STARD6, SYT5, SYT6, TAS2R10, TAS2R19, TBC1D3I, TBPL2, TCN1,
THBD, THSD1, TLR8, TMEM154, TMEM176B, TMEM89, TMPRSS7, TMTC1, TPSG1, TRIM35, TRIM44, TRIM55, TRPC5OS, TRPM8, TSPAN1, TSSK4, TUBA3E, UGT1A8, USP28, UTP25, VSIR, VWA5B2, ZACN, ZMYND10, ZNF503,
ZNF705B, ZNF728

Silenced gene: TSHZ1
